# CPC020 HA1E 6H-spironolactone-10.0

Organism: Homo sapiens
Source: Enrichr library LINCS L1000 Chem Pert
Set type: genes differentially expressed after treatment with a drug or compound
Resource: https://clue.io/

Up-regulated or higher (69):
- AAK1 (AP2 associated kinase 1)
- ABCA5 (ATP binding cassette subfamily A member 5)
- ABCD3 (ATP binding cassette subfamily D member 3)
- ACD (ACD shelterin complex subunit and telomerase recruitment factor)
- AFG3L2 (AFG3 like matrix AAA peptidase subunit 2)
- ALMS1 (ALMS1 centrosome and basal body associated protein)
- ANO10 (anoctamin 10)
- ATP2A3 (ATPase sarcoplasmic/endoplasmic reticulum Ca2+ transporting 3)
- ATP6V0C (ATPase H+ transporting V0 subunit c)
- CCDC91 (coiled-coil domain containing 91)
- CCNE2 (cyclin E2)
- CCR3 (C-C motif chemokine receptor 3)
- COCH (cochlin)
- CTSB (cathepsin B)
- DHX38 (DEAH-box helicase 38)
- DICER1 (dicer 1, ribonuclease III)
- DNMT1 (DNA methyltransferase 1)
- DNTTIP2 (deoxynucleotidyltransferase terminal interacting protein 2)
- EID1 (EP300 interacting inhibitor of differentiation 1)
- EIF4B (eukaryotic translation initiation factor 4B)
- ESR1 (estrogen receptor 1)
- EVI5 (ecotropic viral integration site 5)
- FAM193B (family with sequence similarity 193 member B)
- FBXO24 (F-box protein 24)
- FERMT2 (FERM domain containing kindlin 2)
- FGFR3 (fibroblast growth factor receptor 3)
- GRB7 (growth factor receptor bound protein 7)
- HLA-DRA (major histocompatibility complex, class II, DR alpha)
- HSPH1 (heat shock protein family H (Hsp110) member 1)
- HUNK (hormonally up-regulated Neu-associated kinase)
- HUS1 (HUS1 checkpoint clamp component)
- ID4 (inhibitor of DNA binding 4)
- IDS (iduronate 2-sulfatase)
- IL16 (interleukin 16)
- IL27RA (interleukin 27 receptor subunit alpha)
- IPO9 (importin 9)
- ITGA8 (integrin subunit alpha 8)
- KATNA1 (katanin catalytic subunit A1)
- KCNA2 (potassium voltage-gated channel subfamily A member 2)
- KCND3 (potassium voltage-gated channel subfamily D member 3)
- KDM4A (lysine demethylase 4A)
- KRIT1 (KRIT1 ankyrin repeat containing)
- LILRB3 (leukocyte immunoglobulin like receptor B3)
- MACO1 (macoilin 1)
- NFIB (nuclear factor I B)
- NRIP3 (nuclear receptor interacting protein 3)
- OR7A5 (olfactory receptor family 7 subfamily A member 5)
- PGGT1B (protein geranylgeranyltransferase type I subunit beta)
- PHC1 (polyhomeotic homolog 1)
- PLEKHH3 (pleckstrin homology, MyTH4 and FERM domain containing H3)
- POLR1HASP (POLR1H antisense, pseudogene)
- PRLH (prolactin releasing hormone)
- PTPN21 (protein tyrosine phosphatase non-receptor type 21)
- SFRP1 (secreted frizzled related protein 1)
- ST8SIA3 (ST8 alpha-N-acetyl-neuraminide alpha-2,8-sialyltransferase 3)
- STX1A (syntaxin 1A)
- TAF1D (TATA-box binding protein associated factor, RNA polymerase I subunit D)
- TBC1D1 (TBC1 domain family member 1)
- THRA (thyroid hormone receptor alpha)
- TM9SF1 (transmembrane 9 superfamily member 1)
- ZNF839 (zinc finger protein 839)
- ZNF84 (zinc finger protein 84)
- ZNF93 (zinc finger protein 93)
- ZNHIT1 (zinc finger HIT-type containing 1)
- ZNRF4 (zinc and ring finger 4)
- ZP2 (zona pellucida glycoprotein 2)
- ZRSR2 (zinc finger CCCH-type, RNA binding motif and serine/arginine rich 2)
- ZZEF1 (zinc finger ZZ-type and EF-hand domain containing 1)
- ZZZ3 (zinc finger ZZ-type containing 3)

Down-regulated or lower (23):
ARHGAP35, ARTN, ATXN7L1, BRCA2, CACNB1, CAPRIN1, CDC14B, CDH4, CIB2, HCG4, HDGFL3, IFNAR1, ILK, KLK3, LARP1, LDB3, MOK, NCK2, NEDD4L, NPAS1, PUM2, RFX5, WDR26
